Organism: Homo sapiens
Source: Enrichr library Proteomics Drug Atlas 2023
Set type: proteins whose abundance changes after treatment with a compound
Resource: https://www.nature.com/articles/s41587-022-01539-0

Up-regulated or higher (145):
- MRPL50 (mitochondrial ribosomal protein L50)
- ME1 (malic enzyme 1)
- PDE2A (phosphodiesterase 2A)
- ATP6V1F (ATPase H+ transporting V1 subunit F)
- GPAT3 (glycerol-3-phosphate acyltransferase 3)
- AMACR (alpha-methylacyl-CoA racemase)
- BCAS2 (BCAS2 pre-mRNA processing factor)
- FAM110C (family with sequence similarity 110 member C)
- POLR2J (RNA polymerase II subunit J)
- SYTL3 (synaptotagmin like 3)
- CDK16 (cyclin dependent kinase 16)
- ABHD4 (abhydrolase domain containing 4, N-acyl phospholipase B)
- TXNRD1 (thioredoxin reductase 1)
- SRD5A3 (steroid 5 alpha-reductase 3)
- AMN1 (antagonist of mitotic exit network 1 homolog)
- NDUFAB1 (NADH:ubiquinone oxidoreductase subunit AB1)
- TOMM5 (translocase of outer mitochondrial membrane 5)
- KIAA1217 (KIAA1217)
- MIGA2 (mitoguardin 2)
- MSANTD4 (Myb/SANT DNA binding domain containing 4 with coiled-coils)
- SOD1 (superoxide dismutase 1)
- ADCK5 (aarF domain containing kinase 5)
- ELF3 (E74 like ETS transcription factor 3)
- MED29 (mediator complex subunit 29)
- PFDN5 (prefoldin subunit 5)
- KIAA1958 (KIAA1958)
- SEC62 (SEC62 preprotein translocation factor)
- PIWIL2 (piwi like RNA-mediated gene silencing 2)
- NOTCH3 (notch receptor 3)
- ANKIB1 (ankyrin repeat and IBR domain containing 1)
- APOBEC3D (apolipoprotein B mRNA editing enzyme catalytic subunit 3D)
- KMT2B (lysine methyltransferase 2B)
- ANGPTL4 (angiopoietin like 4)
- AASDH (aminoadipate-semialdehyde dehydrogenase)
- GSR (glutathione-disulfide reductase)
- DBI (diazepam binding inhibitor, acyl-CoA binding protein)
- LGALSL (galectin like)
- SNX16 (sorting nexin 16)
- ANKRD13D (ankyrin repeat domain 13D)
- IQCJ-SCHIP1 (IQCJ-SCHIP1 readthrough)
- HNRNPA1 (heterogeneous nuclear ribonucleoprotein A1)
- HGH1 (HGH1 cochaperone)
- MYCBP (MYC binding protein)
- CDK14 (cyclin dependent kinase 14)
- PFKFB4 (6-phosphofructo-2-kinase/fructose-2,6-biphosphatase 4)
- SC5D (sterol-C5-desaturase)
- JPT1 (Jupiter microtubule associated homolog 1)
- SYN1 (synapsin I)
- CYP24A1 (cytochrome P450 family 24 subfamily A member 1)
- TPK1 (thiamin pyrophosphokinase 1)
- ALAS1 (5'-aminolevulinate synthase 1)
- ZNF142 (zinc finger protein 142)
- RNF7 (ring finger protein 7)
- GPRC5B (G protein-coupled receptor class C group 5 member B)
- UBQLN1 (ubiquilin 1)
- TRIM16 (tripartite motif containing 16)
- ZNF35 (zinc finger protein 35)
- CSTF2 (cleavage stimulation factor subunit 2)
- PLOD2 (procollagen-lysine,2-oxoglutarate 5-dioxygenase 2)
- PLEKHG4 (pleckstrin homology and RhoGEF domain containing G4)
- ICAM5 (intercellular adhesion molecule 5)
- PTRHD1 (peptidyl-tRNA hydrolase domain containing 1)
- KCTD12 (potassium channel tetramerization domain containing 12)
- ZNF611 (zinc finger protein 611)
- CRPPA (CDP-L-ribitol pyrophosphorylase A)
- DGKE (diacylglycerol kinase epsilon)
- MZT2B (mitotic spindle organizing protein 2B)
- HSPBAP1 (HSPB1 associated protein 1)
- BHLHE40 (basic helix-loop-helix family member e40)
- E2F6 (E2F transcription factor 6)
- EPHX4 (epoxide hydrolase 4)
- UBQLN2 (ubiquilin 2)
- MRPL12 (mitochondrial ribosomal protein L12)
- ZNF484 (zinc finger protein 484)
- WSB2 (WD repeat and SOCS box containing 2)
- HSPA1L (heat shock protein family A (Hsp70) member 1 like)
- ABCB6 (ATP binding cassette subfamily B member 6 (LAN blood group))
- SERPINE1 (serpin family E member 1)
- PFDN1 (prefoldin subunit 1)
- SPC24 (SPC24 component of NDC80 kinetochore complex)
- RBMXL3 (RBMX like 3)
- C2CD3 (C2 domain containing 3 centriole elongation regulator)
- HES1 (hes family bHLH transcription factor 1)
- ZNF7 (zinc finger protein 7)
- SCPEP1 (serine carboxypeptidase 1)
- ALDH3A2 (aldehyde dehydrogenase 3 family member A2)
- MYH15 (myosin heavy chain 15)
- RNF181 (ring finger protein 181)
- SQSTM1 (sequestosome 1)
- TET2 (tet methylcytosine dioxygenase 2)
- ZFP36 (ZFP36 zinc finger CCCH-type)
- KCTD17 (potassium channel tetramerization domain containing 17)
- PROS1 (protein S)
- KMT5C (lysine methyltransferase 5C)
- PTBP1 (polypyrimidine tract binding protein 1)
- OSGIN1 (oxidative stress induced growth inhibitor 1)
- JRK (Jrk helix-turn-helix protein)
- ENTPD7 (ectonucleoside triphosphate diphosphohydrolase 7)
- FSTL3 (follistatin like 3)
- GK (glycerol kinase)
- TACSTD2 (tumor associated calcium signal transducer 2)
- CPTP (ceramide-1-phosphate transfer protein)
- SRXN1 (sulfiredoxin 1)
- SLC37A1 (solute carrier family 37 member 1)
- CARNMT1 (carnosine N-methyltransferase 1)
- POMP (proteasome maturation protein)
- PIP5K1A (phosphatidylinositol-4-phosphate 5-kinase type 1 alpha)
- CPEB2 (cytoplasmic polyadenylation element binding protein 2)
- GCLC (glutamate-cysteine ligase catalytic subunit)
- ZNF57 (zinc finger protein 57)
- CYP4F11 (cytochrome P450 family 4 subfamily F member 11)
- TRIM9 (tripartite motif containing 9)
- ARHGEF40 (Rho guanine nucleotide exchange factor 40)
- PRR3 (proline rich 3)
- HMOX1 (heme oxygenase 1)
- COMMD6 (COMM domain containing 6)
- PCBD1 (pterin-4 alpha-carbinolamine dehydratase 1)
- TANK (TRAF family member associated NFKB activator)
- BRWD1 (bromodomain and WD repeat domain containing 1)
- PACRGL (parkin coregulated like)
- FZD7 (frizzled class receptor 7)
- UBXN8 (UBX domain protein 8)
- MSL2 (MSL complex subunit 2)
- BAHCC1 (BAH domain and coiled-coil containing 1)
- SLC7A11 (solute carrier family 7 member 11)
- RPE (ribulose-5-phosphate-3-epimerase)
- ABCC2 (ATP binding cassette subfamily C member 2)
- PFDN6 (prefoldin subunit 6)
- NQO1 (NAD(P)H quinone dehydrogenase 1)
- KDM5B (lysine demethylase 5B)
- RFFL (ring finger and FYVE like domain containing E3 ubiquitin protein ligase)
- HPS4 (HPS4 biogenesis of lysosomal organelles complex 3 subunit 2)
- PIR (pirin)
- RPL26 (ribosomal protein L26)
- GCLM (glutamate-cysteine ligase modifier subunit)
- GID8 (GID complex subunit 8 homolog)
- PSEN2 (presenilin 2)
- ZNF354B (zinc finger protein 354B)
- VGLL4 (vestigial like family member 4)
- TNFRSF6B (TNF receptor superfamily member 6b)
- LRP8 (LDL receptor related protein 8)
- ZC3H6 (zinc finger CCCH-type containing 6)
- KLK6 (kallikrein related peptidase 6)
- KDM3A (lysine demethylase 3A)
- MAGEA2 (MAGE family member A2)

Down-regulated or lower (137):
COX18 TRAIP CAV1 NR1H2 NOP16 TSPAN3 TBC1D32 OGFOD2 METAP1D ADARB1 ZFAND2A ERAP1 PCLO DHRS2 SMIM19 PRSS12 COL17A1 REEP3 VAPA MCOLN3 MROH6 NIPA2 GALNS MT1X TSPAN14
APOB IFI30 SNRPC PCDHGA10 DOP1A SLC1A1 FKTN TMTC2 SLC16A3 JOSD1 CDKN1A MNX1 PIP GREB1 GNG5 ZFHX3 PRMT2 CABLES1 TEN1 HACE1 ASB13 BCL6 HMGB3 CETN1 PPP1R37
CEP85L NDUFAF6 PEX26 PAG1 RGS19 MGAT4B ADPRH CYB5A C7 NOP10 ANTXR2 ITGB3BP VAMP4 ELK4 BSN CKM RAB36 GNPTG MAZ CRAT WASHC3 TNFAIP1 DUSP6 ANKRD22 TOM1L2
TPPP ACP6 CAND2 DUSP22 SOX9 SERPINI1 YIPF1 ATP23 PROM1 FASTK BLOC1S4 TMEM11 CLTCL1 TBC1D8 FURIN PRKRIP1 PPFIBP1 TMEM222 MAGEA12 FGB COMMD2 ZNF655 RWDD1 NOS1AP DENND4A
PSMC1 LTN1 ADGRE2 DISP2 PLK2 GAS6 CLN8 TMEM101 MFSD6 IGFBP2 AZGP1 MEX3C ZBTB9 RBP1 BRMS1 ZNF526 ABHD13 INHBA VIM LSR NUDT18 CNTNAP3 MT2A MYO15B SLC38A12
HNRNPU ERCC6 MYO7B PLEKHA6 SLC22A5 ICA1 FN1 SEZ6L2 H1-0 NR4A2 SLC25A39 RTL8C

Gene set: Isotretinoin
